# Prestwick-1100-3880

Organism: Homo sapiens
Source: Harmonizome dataset CMAP Signatures of Differentially Expressed Genes for Small Molecules
Set type: small molecule perturbation
Association: gene-small molecule associations by differential expression of gene following small molecule perturbation
Measurement: gene expression by microarray

Increased expression (100):
A2M, ABCC3, ACVR1B, ADCY2, ALCAM, AOC3, APBA1, ARVCF, ASCL1, ATP6V0A2, BMP10, CAMK2B, CCN2, CDC25C, CLDN11, CNN1, CNTN1, CPNE7, CYLC2, CYP2A6, CYP4F12, CYRIA, DNASE2B, DUSP4, DYRK1A,
EIF5A2, ELAC1, EMC3, ENTPD1, EYA3, FAM66D, FGFR1, FLI1, GHRHR, GJD2, GPR137, GRIK5, GSK3A, GTPBP1, HIRA, HMOX1, ICOSLG, ID4, IFI27, IL2RB, IRF4, ITPKA, ITPR2, JAK2, KCNAB1,
KCNQ2, KHSRP, KIFC1, KIT, KLRA1P, KXD1, LLGL1, LMNB1, LUZP4, MAP2K5, MAPT, MINDY2, MMP25, NELL2, NF2, OSBPL10, PCSK6, PDE4C, PGAP3, PIP5K1A, POU3F4, PRB4, PSCA, PTAFR, PXDC1,
RAPGEF5, RBM12B, RHBDL1, RND2, RUFY3, SETD1B, SHFL, SIM2, SIRT5, SLC11A1, SLC49A3, SLC4A3, SPEG, STS, SVEP1, SVIL, TBX2, THBS1, TNFAIP2, TNKS2, TUBA4B, VN1R1, ZFYVE9, ZIM2, ZNF3

Decreased expression (99):
- GABBR1 (gamma-aminobutyric acid type B receptor subunit 1)
- PLEKHJ1 (pleckstrin homology domain containing J1)
- TNS2 (tensin 2)
- ZSCAN2 (zinc finger and SCAN domain containing 2)
- AGMAT (agmatinase (putative))
- STX1A (syntaxin 1A)
- CRIP1 (cysteine rich protein 1)
- GPRASP3 (G protein-coupled receptor associated sorting protein family member 3)
- NUDT18 (nudix hydrolase 18)
- ZIC3 (Zic family zinc finger 3)
- NALF1 (NALCN channel auxiliary factor 1)
- GUCY1B2 (guanylate cyclase 1 soluble subunit beta 2 (pseudogene))
- SLC44A1 (solute carrier family 44 member 1)
- GNG7 (G protein subunit gamma 7)
- TAOK1 (TAO kinase 1)
- DHRS3 (dehydrogenase/reductase 3)
- RAI2 (retinoic acid induced 2)
- PMM1 (phosphomannomutase 1)
- HIVEP3 (HIVEP zinc finger 3)
- DSCAM (DS cell adhesion molecule)
- PTPRS (protein tyrosine phosphatase receptor type S)
- RPH3AL (rabphilin 3A like (without C2 domains))
- MUC3B (mucin 3B, cell surface associated)
- LYL1 (LYL1 basic helix-loop-helix family member)
- CORO7 (coronin 7)
- MEFV (MEFV innate immunity regulator, pyrin)
- SCARA3 (scavenger receptor class A member 3)
- MMP17 (matrix metallopeptidase 17)
- NPIPB15 (nuclear pore complex interacting protein family member B15)
- KLK8 (kallikrein related peptidase 8)
- ACADS (acyl-CoA dehydrogenase short chain)
- SLC7A9 (solute carrier family 7 member 9)
- PIK3R2 (phosphoinositide-3-kinase regulatory subunit 2)
- NECTIN3 (nectin cell adhesion molecule 3)
- TMEM209 (transmembrane protein 209)
- LMO2 (LIM domain only 2)
- CD1A (CD1a molecule)
- RCAN3 (regulator of calcineurin 3)
- FAM120C (family with sequence similarity 120 member C)
- GPR27 (G protein-coupled receptor 27)
- FAM53B (family with sequence similarity 53 member B)
- NKAIN1 (sodium/potassium transporting ATPase interacting 1)
- NOCT (nocturnin)
- EGFL7 (EGF like domain multiple 7)
- DGAT1 (diacylglycerol O-acyltransferase 1)
- FKBP2 (FKBP prolyl isomerase 2)
- MAP2 (microtubule associated protein 2)
- MAOB (monoamine oxidase B)
- CSTA (cystatin A)
- VPS9D1 (VPS9 domain containing 1)
- NRGN (neurogranin)
- GCNT2 (glucosaminyl (N-acetyl) transferase 2 (I blood group))
- PRPH (peripherin)
- TFAP4 (transcription factor AP-4)
- A1CF (APOBEC1 complementation factor)
- WNT16 (Wnt family member 16)
- RASSF1 (Ras association domain family member 1)
- ITGA3 (integrin subunit alpha 3)
- DUSP13B (dual specificity phosphatase 13B)
- SENP7 (SUMO specific peptidase 7)
- HSD17B14 (hydroxysteroid 17-beta dehydrogenase 14)
- PDK1 (pyruvate dehydrogenase kinase 1)
- CYP2B7P (cytochrome P450 family 2 subfamily B member 7, pseudogene)
- MTA2 (metastasis associated 1 family member 2)
- IRF2BP1 (interferon regulatory factor 2 binding protein 1)
- ODAD2 (outer dynein arm docking complex subunit 2)
- ACAD10 (acyl-CoA dehydrogenase family member 10)
- NPPA (natriuretic peptide A)
- BAHCC1 (BAH domain and coiled-coil containing 1)
- KRT15 (keratin 15)
- ZNF205 (zinc finger protein 205)
- ALOX12 (arachidonate 12-lipoxygenase, 12S type)
- GJA9 (gap junction protein alpha 9)
- CNR2 (cannabinoid receptor 2)
- CD83 (CD83 molecule)
- BIRC7 (baculoviral IAP repeat containing 7)
- UBTD1 (ubiquitin domain containing 1)
- CNGB3 (cyclic nucleotide gated channel subunit beta 3)
- HSF4 (heat shock transcription factor 4)
- CBX8 (chromobox 8)
- SYNC (syncoilin, intermediate filament protein)
- TBC1D2 (TBC1 domain family member 2)
- CEP97 (centrosomal protein 97)
- SIGLEC15 (sialic acid binding Ig like lectin 15)
- CYP26A1 (cytochrome P450 family 26 subfamily A member 1)
- FBRS (fibrosin)
- CASZ1 (castor zinc finger 1)
- PCOTH (prostate and testis expressed opposite C1QTNF9B and MIPEP)
- MUC3A (mucin 3A, cell surface associated)
- GAMT (guanidinoacetate N-methyltransferase)
- DLL3 (delta like canonical Notch ligand 3)
- SPRYD7 (SPRY domain containing 7)
- ZNF41 (zinc finger protein 41)
- F3 (coagulation factor III, tissue factor)
- ZNF804A (zinc finger protein 804A)
- CAMK1 (calcium/calmodulin dependent protein kinase I)
- JMJD4 (jumonji domain containing 4)
- S100A4 (S100 calcium binding protein A4)
- SPTBN2 (spectrin beta, non-erythrocytic 2)
